Organism: Homo sapiens
Source: Harmonizome dataset Tahoe Therapeutics Tahoe 100M Perturbation Atlas
Set type: drug perturbation
Association: gene-drug perturbation associations by differential expression of gene following drug perturbation
Measurement: gene expression by RNA-seq

Increased expression (100):
- AHNAK (AHNAK nucleoprotein)
- ANKRD11 (ankyrin repeat domain 11)
- TXNRD1 (thioredoxin reductase 1)
- HSP90AA1 (heat shock protein 90 alpha family class A member 1)
- AHNAK2 (AHNAK nucleoprotein 2)
- MSN (moesin)
- SCD (stearoyl-CoA desaturase)
- MAP1B (microtubule associated protein 1B)
- PKM (pyruvate kinase M1/2)
- DYNC1H1 (dynein cytoplasmic 1 heavy chain 1)
- PALM2AKAP2 (PALM2 and AKAP2 fusion)
- PCBP2 (poly(rC) binding protein 2)
- MACF1 (microtubule actin crosslinking factor 1)
- CTNNA1 (catenin alpha 1)
- SQSTM1 (sequestosome 1)
- FLNB (filamin B)
- PLEC (plectin)
- CEP250 (centrosomal protein 250)
- AKAP12 (A-kinase anchoring protein 12)
- RPS12 (ribosomal protein S12)
- EIF2S2 (eukaryotic translation initiation factor 2 subunit beta)
- IGFBP3 (insulin like growth factor binding protein 3)
- EEF2 (eukaryotic translation elongation factor 2)
- NFE2L1 (NFE2 like bZIP transcription factor 1)
- ITGB4 (integrin subunit beta 4)
- IARS1 (isoleucyl-tRNA synthetase 1)
- TPI1 (triosephosphate isomerase 1)
- NPM1 (nucleophosmin 1)
- ANXA2 (annexin A2)
- MYH9 (myosin heavy chain 9)
- PDCD6IP (programmed cell death 6 interacting protein)
- PPP1R15A (protein phosphatase 1 regulatory subunit 15A)
- EIF5 (eukaryotic translation initiation factor 5)
- EIF1 (eukaryotic translation initiation factor 1)
- HSP90AB1 (heat shock protein 90 alpha family class B member 1)
- SLMAP (sarcolemma associated protein)
- SET (SET nuclear proto-oncogene)
- XPOT (exportin for tRNA)
- KTN1 (kinectin 1)
- UGCG (UDP-glucose ceramide glucosyltransferase)
- YWHAG (tyrosine 3-monooxygenase/tryptophan 5-monooxygenase activation protein gamma)
- MARS1 (methionyl-tRNA synthetase 1)
- LAMA5 (laminin subunit alpha 5)
- HSPA9 (heat shock protein family A (Hsp70) member 9)
- KLF12 (KLF transcription factor 12)
- ENO1 (enolase 1)
- PCLO (piccolo presynaptic cytomatrix protein)
- SMAD3 (SMAD family member 3)
- MTHFD2 (methylenetetrahydrofolate dehydrogenase (NADP+ dependent) 2, methenyltetrahydrofolate cyclohydrolase)
- NUMA1 (nuclear mitotic apparatus protein 1)
- RPS3 (ribosomal protein S3)
- FLNA (filamin A)
- UBC (ubiquitin C)
- HNRNPA2B1 (heterogeneous nuclear ribonucleoprotein A2/B1)
- GARS1 (glycyl-tRNA synthetase 1)
- SMYD3 (SET and MYND domain containing 3)
- LRRFIP1 (LRR binding FLII interacting protein 1)
- TPM3 (tropomyosin 3)
- OGT (O-linked N-acetylglucosamine (GlcNAc) transferase)
- FTL (ferritin light chain)
- PGK1 (phosphoglycerate kinase 1)
- SRGAP1 (SLIT-ROBO Rho GTPase activating protein 1)
- NIBAN1 (niban apoptosis regulator 1)
- PABPC1 (poly(A) binding protein cytoplasmic 1)
- YARS1 (tyrosyl-tRNA synthetase 1)
- ECPAS (Ecm29 proteasome adaptor and scaffold)
- PICALM (phosphatidylinositol binding clathrin assembly protein)
- KCNMA1 (potassium calcium-activated channel subfamily M alpha 1)
- YWHAH (tyrosine 3-monooxygenase/tryptophan 5-monooxygenase activation protein eta)
- ARHGAP5 (Rho GTPase activating protein 5)
- MAP4K4 (mitogen-activated protein kinase kinase kinase kinase 4)
- ITCH (itchy E3 ubiquitin protein ligase)
- ANXA1 (annexin A1)
- CFH (complement factor H)
- RPS18 (ribosomal protein S18)
- TES (testin LIM domain protein)
- SETD5 (SET domain containing 5)
- TARS1 (threonyl-tRNA synthetase 1)
- CTNNB1 (catenin beta 1)
- TJP1 (tight junction protein 1)
- MAFK (MAF bZIP transcription factor K)
- CLIP1 (CAP-Gly domain containing linker protein 1)
- RBPJ (recombination signal binding protein for immunoglobulin kappa J region)
- DNAJC5 (DnaJ heat shock protein family (Hsp40) member C5)
- WWOX (WW domain containing oxidoreductase)
- CCDC91 (coiled-coil domain containing 91)
- PSAT1 (phosphoserine aminotransferase 1)
- ATF4 (activating transcription factor 4)
- PCCA (propionyl-CoA carboxylase subunit alpha)
- VPS13A (vacuolar protein sorting 13 homolog A)
- RAD51B (RAD51 paralog B)
- SLC7A11 (solute carrier family 7 member 11)
- ERO1A (endoplasmic reticulum oxidoreductase 1 alpha)
- ANKRD36 (ankyrin repeat domain 36)
- MTDH (metadherin)
- TMEM14B (transmembrane protein 14B)
- RACK1 (receptor for activated C kinase 1)
- FAM13B (family with sequence similarity 13 member B)
- SLC20A1 (solute carrier family 20 member 1)
- UTRN (utrophin)

Decreased expression (100):
HMGA2, CD44, PITPNC1, GAPDH, FNDC3B, DNER, VIM, PTMA, BASP1, SEMA3A, LDHA, SDC4, PRKCA, TM4SF1, IER3, IGF2, ATM, SEMA3C, DCBLD2, MCTP1, PRR16, TANC2, ANGPTL4, NAV2, PLOD2,
ELL2, RIGI, MAP3K20, ATP13A3, OSMR, SERPINE2, INTS6, RSF1, NT5E, CNOT2, ITGA2, EXT1, ERRFI1, SPOCK1, TAS2R14, COMMD10, ABL2, ZBTB20, FMN1, SLC4A7, RGS17, SLC25A37, SPDL1, DST, RERE,
GLS2, IGF2BP3, MAML2, GPC6, TPST1, ITGAV, IL1RAP, JMJD1C, CXCL8, CEMIP2, VCL, MAML3, DPYD, RPS6KA2, ZNF609, TPT1, CBFA2T2, FNDC3A, NF1, ETV6, TOP2A, CYTH1, EXOC4, BTG1, ZNF207,
MARCKS, ZBTB38, SBF2, DENND5B, PMEPA1, STXBP5, ST3GAL3, BIRC3, PHLDB2, RAI14, MBD5, LCORL, ARHGAP18, RAB1A, VMP1, HSP90B1, EPAS1, TRPC4AP, ARMH4, BMPR2, CMSS1, SPAG9, ABL1, NUFIP2, MAP3K2

Gene set: Neratinib (maleate)_SW 1271
Neratinib (maleate) perturbation in SW 1271 cell line (Tahoe Therapeutics)
